Organism: Homo sapiens
Source: Harmonizome dataset Carcinogenome Chemical Perturbation Carcinogenicity Signatures
Set type: small molecule perturbation
Association: gene-small molecule perturbation associations by differential expression of gene following small molecule perturbation
Measurement: gene expression by L1000 assay

Increased expression (24):
- LCN2 (lipocalin 2)
- AMDHD2 (amidohydrolase domain containing 2)
- HERC6 (HECT and RLD domain containing E3 ubiquitin protein ligase family member 6)
- NOTCH1 (notch receptor 1)
- CHMP6 (charged multivesicular body protein 6)
- INPP4B (inositol polyphosphate-4-phosphatase type II B)
- ADGRE5 (adhesion G protein-coupled receptor E5)
- MLLT11 (MLLT11 transcription factor 7 cofactor)
- P4HTM (prolyl 4-hydroxylase, transmembrane)
- TAC4 (tachykinin precursor 4)
- DYNLT3 (dynein light chain Tctex-type 3)
- ABCC5 (ATP binding cassette subfamily C member 5)
- DDX10 (DEAD-box helicase 10)
- KIF14 (kinesin family member 14)
- BAX (BCL2 associated X, apoptosis regulator)
- RFNG (RFNG O-fucosylpeptide 3-beta-N-acetylglucosaminyltransferase)
- DCUN1D4 (defective in cullin neddylation 1 domain containing 4)
- GALE (UDP-galactose-4-epimerase)
- RRS1 (regulator of ribosome synthesis 1)
- FIS1 (fission, mitochondrial 1)
- CHAC1 (ChaC glutathione specific gamma-glutamylcyclotransferase 1)
- EZH2 (enhancer of zeste 2 polycomb repressive complex 2 subunit)
- PSMB8 (proteasome 20S subunit beta 8)
- H2BC12 (H2B clustered histone 12)

Decreased expression (104):
- TLR4 (toll like receptor 4)
- CCNB1 (cyclin B1)
- GNAS (GNAS complex locus)
- DNM1L (dynamin 1L)
- HMG20B (high mobility group 20B)
- RAI14 (retinoic acid induced 14)
- IARS2 (isoleucyl-tRNA synthetase 2, mitochondrial)
- LDHD (lactate dehydrogenase D)
- SLC7A5 (solute carrier family 7 member 5)
- OXA1L (OXA1L mitochondrial inner membrane insertase)
- EIF5 (eukaryotic translation initiation factor 5)
- MRPS2 (mitochondrial ribosomal protein S2)
- ST6GALNAC2 (ST6 N-acetylgalactosaminide alpha-2,6-sialyltransferase 2)
- TXNDC9 (thioredoxin domain containing 9)
- BPHL (biphenyl hydrolase like)
- DDX25 (DEAD-box helicase 25)
- HMOX1 (heme oxygenase 1)
- LPA (lipoprotein(a))
- SYN3 (synapsin III)
- RIC3 (RIC3 acetylcholine receptor chaperone)
- CTXND1 (cortexin domain containing 1)
- CSK (C-terminal Src kinase)
- RIMS1 (regulating synaptic membrane exocytosis 1)
- OR10J1 (olfactory receptor family 10 subfamily J member 1)
- SLITRK3 (SLIT and NTRK like family member 3)
- SPATA17 (spermatogenesis associated 17)
- KIAA1549L (KIAA1549 like)
- STXBP5L (syntaxin binding protein 5L)
- AFAP1 (actin filament associated protein 1)
- SLITRK2 (SLIT and NTRK like family member 2)
- GPR45 (G protein-coupled receptor 45)
- GALR1 (galanin receptor 1)
- ANKRD55 (ankyrin repeat domain 55)
- KCNJ10 (potassium inwardly rectifying channel subfamily J member 10)
- REM1 (RRAD and GEM like GTPase 1)
- BTG4 (BTG anti-proliferation factor 4)
- SNAP91 (synaptosome associated protein 91)
- OPN1SW (opsin 1, short wave sensitive)
- RAVER2 (ribonucleoprotein, PTB binding 2)
- KCNA1 (potassium voltage-gated channel subfamily A member 1)
- ASH1L (ASH1 like histone lysine methyltransferase)
- HMGCS1 (3-hydroxy-3-methylglutaryl-CoA synthase 1)
- EXOC6B (exocyst complex component 6B)
- PDE12 (phosphodiesterase 12)
- BEX2 (brain expressed X-linked 2)
- GUCY1A2 (guanylate cyclase 1 soluble subunit alpha 2)
- CAPN9 (calpain 9)
- NSUN7 (NOP2/Sun RNA methyltransferase family member 7)
- NDUFAF5 (NADH:ubiquinone oxidoreductase complex assembly factor 5)
- PURG (purine rich element binding protein G)
- CCDC121 (coiled-coil domain containing 121)
- ADH6 (alcohol dehydrogenase 6 (class V))
- ACTR8 (actin related protein 8)
- KCNIP1 (potassium voltage-gated channel interacting protein 1)
- TLL1 (tolloid like 1)
- TAS2R3 (taste 2 receptor member 3)
- DNAJC28 (DnaJ heat shock protein family (Hsp40) member C28)
- THNSL1 (threonine synthase like 1)
- GPR85 (G protein-coupled receptor 85)
- CEP72 (centrosomal protein 72)
- GRK4 (G protein-coupled receptor kinase 4)
- B3GAT1 (beta-1,3-glucuronyltransferase 1)
- CNTN6 (contactin 6)
- RORB (RAR related orphan receptor B)
- GFM1 (G elongation factor mitochondrial 1)
- UBE3C (ubiquitin protein ligase E3C)
- SMAD9 (SMAD family member 9)
- SPRYD7 (SPRY domain containing 7)
- GRM5 (glutamate metabotropic receptor 5)
- GRM8 (glutamate metabotropic receptor 8)
- OR7A10 (olfactory receptor family 7 subfamily A member 10)
- CYP2C19 (cytochrome P450 family 2 subfamily C member 19)
- PACS1 (phosphofurin acidic cluster sorting protein 1)
- TMOD2 (tropomodulin 2)
- RAPGEF1 (Rap guanine nucleotide exchange factor 1)
- TULP2 (TUB like protein 2)
- NOX3 (NADPH oxidase 3)
- SLC25A30 (solute carrier family 25 member 30)
- OR1G1 (olfactory receptor family 1 subfamily G member 1)
- TCP10L (t-complex 10 like)
- KCNC4 (potassium voltage-gated channel subfamily C member 4)
- ST8SIA3 (ST8 alpha-N-acetyl-neuraminide alpha-2,8-sialyltransferase 3)
- MLNR (motilin receptor)
- CRYBA4 (crystallin beta A4)
- SLC6A2 (solute carrier family 6 member 2)
- RNF34 (ring finger protein 34)
- TAS2R8 (taste 2 receptor member 8)
- KRTAP2-3 (keratin associated protein 2-3)
- CDON (cell adhesion associated, oncogene regulated)
- SPO11 (SPO11 initiator of meiotic double strand breaks)
- SCG3 (secretogranin III)
- OR1D2 (olfactory receptor family 1 subfamily D member 2)
- LRRTM4 (leucine rich repeat transmembrane neuronal 4)
- GPR32 (G protein-coupled receptor 32)
- ZNF480 (zinc finger protein 480)
- ZBTB3 (zinc finger and BTB domain containing 3)
- COL19A1 (collagen type XIX alpha 1 chain)
- FAM163A (family with sequence similarity 163 member A)
- MSI1 (musashi RNA binding protein 1)
- SMCP (sperm mitochondria associated cysteine rich protein)
- KRTAP1-3 (keratin associated protein 1-3)
- IKZF3 (IKAROS family zinc finger 3)
- ADCY10 (adenylate cyclase 10)
- VCY1B (variable charge Y-linked 1B)

Gene set: CRCGN014_HEPG2_3H:N24
UnTrt perturbation at 3 h in HEPG2 (Carcinogenome)
